quinethazone-3793
Homo sapiens, Harmonizome dataset CMAP Signatures of Differentially Expressed Genes for Small Molecules

Set type: small molecule perturbation
Association: gene-small molecule associations by differential expression of gene following small molecule perturbation
Measurement: gene expression by microarray

Increased expression (100):
- ACP3 (acid phosphatase 3)
- ADCY9 (adenylate cyclase 9)
- ALDOB (aldolase, fructose-bisphosphate B)
- ANKRD2 (ankyrin repeat domain 2)
- APAF1 (apoptotic peptidase activating factor 1)
- AREG (amphiregulin)
- ATP10A (ATPase phospholipid transporting 10A (putative))
- ATP6V0A1 (ATPase H+ transporting V0 subunit a1)
- C11orf16 (chromosome 11 open reading frame 16)
- CA14 (carbonic anhydrase 14)
- CCDC121 (coiled-coil domain containing 121)
- CCDC198 (coiled-coil domain containing 198)
- CCDC57 (coiled-coil domain containing 57)
- CD248 (CD248 molecule)
- CD47 (CD47 molecule)
- CDC14B (cell division cycle 14B)
- CDK18 (cyclin dependent kinase 18)
- CES1 (carboxylesterase 1)
- COL14A1 (collagen type XIV alpha 1 chain)
- CRAT (carnitine O-acetyltransferase)
- DBP (D-box binding PAR bZIP transcription factor)
- DCHS2 (dachsous cadherin-related 2)
- DCN (decorin)
- DEPP1 (DEPP autophagy regulator 1)
- DOK1 (docking protein 1)
- EFR3B (EFR3 homolog B)
- EML2 (EMAP like 2)
- EPOR (erythropoietin receptor)
- ERP44 (endoplasmic reticulum protein 44)
- FABP3 (fatty acid binding protein 3)
- FCGR2C (Fc gamma receptor IIc (gene/pseudogene))
- GALC (galactosylceramidase)
- GBP2 (guanylate binding protein 2)
- GCGR (glucagon receptor)
- GNA15 (G protein subunit alpha 15)
- GP6 (glycoprotein VI platelet)
- GRK4 (G protein-coupled receptor kinase 4)
- GULP1 (GULP PTB domain containing engulfment adaptor 1)
- HAMP (hepcidin antimicrobial peptide)
- HCG4B (HLA complex group 4B)
- HDAC6 (histone deacetylase 6)
- HECW1 (HECT, C2 and WW domain containing E3 ubiquitin protein ligase 1)
- HEYL (hes related family bHLH transcription factor with YRPW motif like)
- HIC2 (HIC ZBTB transcriptional repressor 2)
- HLA-DMB (major histocompatibility complex, class II, DM beta)
- IFITM1 (interferon induced transmembrane protein 1)
- ITGB8 (integrin subunit beta 8)
- JRK (Jrk helix-turn-helix protein)
- LCOR (ligand dependent nuclear receptor corepressor)
- LGR5 (leucine rich repeat containing G protein-coupled receptor 5)
- LILRA1 (leukocyte immunoglobulin like receptor A1)
- LIME1 (Lck interacting transmembrane adaptor 1)
- LMO1 (LIM domain only 1)
- LRCH1 (leucine rich repeats and calponin homology domain containing 1)
- LUM (lumican)
- MAPK8IP3 (mitogen-activated protein kinase 8 interacting protein 3)
- MMP24 (matrix metallopeptidase 24)
- MOG (myelin oligodendrocyte glycoprotein)
- MYO15A (myosin XVA)
- MYOC (myocilin)
- NKTR (natural killer cell triggering receptor)
- NOP14-AS1 (NOP14 antisense RNA 1)
- NOS1AP (nitric oxide synthase 1 adaptor protein)
- OCLM
- OR10H1 (olfactory receptor family 10 subfamily H member 1)
- PAX8 (paired box 8)
- PDE4D (phosphodiesterase 4D)
- PHC3 (polyhomeotic homolog 3)
- PIK3IP1 (phosphoinositide-3-kinase interacting protein 1)
- PKD1 (polycystin 1, transient receptor potential channel interacting)
- PKNOX2 (PBX/knotted 1 homeobox 2)
- PLA2G3 (phospholipase A2 group III)
- POU2F2 (POU class 2 homeobox 2)
- PRDM1 (PR/SET domain 1)
- PTPN12 (protein tyrosine phosphatase non-receptor type 12)
- RAB26 (RAB26, member RAS oncogene family)
- RAPGEF5 (Rap guanine nucleotide exchange factor 5)
- RASAL1 (RAS protein activator like 1)
- RFXAP (regulatory factor X associated protein)
- RNF126P1 (ring finger protein 126 pseudogene 1)
- RPL23AP53 (ribosomal protein L23a pseudogene 53)
- SASH3 (SAM and SH3 domain containing 3)
- SGK2 (serum/glucocorticoid regulated kinase 2)
- SLC17A2 (solute carrier family 17 member 2)
- SLIT3 (slit guidance ligand 3)
- SNTG1 (syntrophin gamma 1)
- SPHK2 (sphingosine kinase 2)
- SRSF5 (serine and arginine rich splicing factor 5)
- TAS2R3 (taste 2 receptor member 3)
- TBKBP1 (TBK1 binding protein 1)
- TCF25 (TCF25 ribosome quality control complex subunit)
- TFPI (tissue factor pathway inhibitor)
- TM4SF4 (transmembrane 4 L six family member 4)
- TNFRSF11B (TNF receptor superfamily member 11b)
- TNFRSF9 (TNF receptor superfamily member 9)
- TOX3 (TOX high mobility group box family member 3)
- TRAPPC9 (trafficking protein particle complex subunit 9)
- TRMT1 (tRNA methyltransferase 1)
- WNT3 (Wnt family member 3)
- ZFYVE9 (zinc finger FYVE-type containing 9)

Decreased expression (98):
- FOS (Fos proto-oncogene, AP-1 transcription factor subunit)
- KCNMB4 (potassium calcium-activated channel subfamily M regulatory beta subunit 4)
- LOC390998
- CNNM1 (cyclin and CBS domain divalent metal cation transport mediator 1)
- BTBD8 (BTB domain containing 8)
- ACADS (acyl-CoA dehydrogenase short chain)
- ZNF639 (zinc finger protein 639)
- EREG (epiregulin)
- MAGEF1 (MAGE family member F1)
- CYP2J2 (cytochrome P450 family 2 subfamily J member 2)
- RASL11B (RAS like family 11 member B)
- TSNAXIP1 (translin associated factor X interacting protein 1)
- ONECUT2 (one cut homeobox 2)
- EPN1 (epsin 1)
- CAMKMT (calmodulin-lysine N-methyltransferase)
- CMKLR2 (chemerin chemokine-like receptor 2)
- MXD3 (MAX dimerization protein 3)
- TUBB2B (tubulin beta 2B class IIb)
- MCC (MCC regulator of Wnt signaling pathway)
- FBXO2 (F-box protein 2)
- PRF1 (perforin 1)
- HROB (homologous recombination factor with OB-fold)
- THNSL1 (threonine synthase like 1)
- CACNA2D2 (calcium voltage-gated channel auxiliary subunit alpha2delta 2)
- COBL (cordon-bleu WH2 repeat protein)
- H2BC14 (H2B clustered histone 14)
- RPGRIP1L (RPGRIP1 like)
- KRT9 (keratin 9)
- SCML2 (Scm polycomb group protein like 2)
- RASSF8 (Ras association domain family member 8)
- SCIN (scinderin)
- WDR62 (WD repeat domain 62)
- FBXO31 (F-box protein 31)
- NFKBIL1 (NFKB inhibitor like 1)
- EML4 (EMAP like 4)
- DNM3 (dynamin 3)
- TSC22D4 (TSC22 domain family member 4)
- KDM8 (lysine demethylase 8 (putative))
- SP1 (Sp1 transcription factor)
- PAQR5 (progestin and adipoQ receptor family member 5)
- NHEJ1 (non-homologous end joining factor 1)
- ZC2HC1C (zinc finger C2HC-type containing 1C)
- ZBTB33 (zinc finger and BTB domain containing 33)
- ERO1B (endoplasmic reticulum oxidoreductase 1 beta)
- MEFV (MEFV innate immunity regulator, pyrin)
- KLHL25 (kelch like family member 25)
- PHF14 (PHD finger protein 14)
- SIRT6 (sirtuin 6)
- C3 (complement C3)
- ZNF446 (zinc finger protein 446)
- SLC9A7 (solute carrier family 9 member A7)
- SPIDR (scaffold protein involved in DNA repair)
- GTF3C5 (general transcription factor IIIC subunit 5)
- ANXA10 (annexin A10)
- RNF125 (ring finger protein 125)
- TBC1D8B (TBC1 domain family member 8B)
- GDPD3 (glycerophosphodiester phosphodiesterase domain containing 3)
- OGDHL (oxoglutarate dehydrogenase L)
- NLGN1 (neuroligin 1)
- OSGIN1 (oxidative stress induced growth inhibitor 1)
- RWDD2A (RWD domain containing 2A)
- BCL11B (BCL11 transcription factor B)
- SLC16A6 (solute carrier family 16 member 6)
- MYLIP (myosin regulatory light chain interacting protein)
- LYL1 (LYL1 basic helix-loop-helix family member)
- MTMR11 (myotubularin related protein 11)
- PCOTH (prostate and testis expressed opposite C1QTNF9B and MIPEP)
- CGREF1 (cell growth regulator with EF-hand domain 1)
- H1-3 (H1.3 linker histone, cluster member)
- COX6A2 (cytochrome c oxidase subunit 6A2)
- TBL1XR1 (TBL1X/Y related 1)
- CRY2 (cryptochrome circadian regulator 2)
- PREX2 (phosphatidylinositol-3,4,5-trisphosphate dependent Rac exchange factor 2)
- FBXL15 (F-box and leucine rich repeat protein 15)
- PXMP4 (peroxisomal membrane protein 4)
- AURKC (aurora kinase C)
- TXK (TXK tyrosine kinase)
- CCNK (cyclin K)
- VCPIP1 (valosin containing protein interacting protein 1)
- ZNF428 (zinc finger protein 428)
- LYPD3 (LY6/PLAUR domain containing 3)
- TNFRSF14 (TNF receptor superfamily member 14)
- NDE1 (nudE neurodevelopment protein 1)
- ZNF749 (zinc finger protein 749)
- TMEM53 (transmembrane protein 53)
- CHRNA9 (cholinergic receptor nicotinic alpha 9 subunit)
- RBMS3 (RNA binding motif single stranded interacting protein 3)
- ARMCX2 (armadillo repeat containing X-linked 2)
- CD82 (CD82 molecule)
- MDM4 (MDM4 regulator of p53)
- ADTRP (androgen dependent TFPI regulating protein)
- SETD1A (SET domain containing 1A, histone lysine methyltransferase)
- LSM14B (LSM family member 14B)
- PENK (proenkephalin)
- NPIPB3 (nuclear pore complex interacting protein family member B3)
- OSMR (oncostatin M receptor)
- CLCN6 (Cl-/H+ antiporter 6)
- IKZF5 (IKAROS family zinc finger 5)
